LIN7C
Homo sapiens, Harmonizome dataset CM4AI KOLF21J CRISPRi Gene Perturbation Atlas

lin-7 homolog C (C. elegans).  (NCBI Entrez Gene Database, 55327)

Set type: gene perturbation
Association: gene-gene perturbation associations by differential expression of gene A following perturbation of gene B
Measurement: gene expression by RNA-seq

Increased expression (223):
HRH1, SPATA22, MMP3, APOF, DUXB, NUTM2B, WNT16, ZEB2, VWA7, C1QL2, OOSP1, P2RY13, TTLL8, LRRC46, FYB1, LPO, MYL7, TBX10, SLC9C2, BTNL9, COL7A1, TMEM61, ADGB, C19orf67, OR2AJ1,
LRRC73, TDRD1, TRPV5, ZNF556, SHC4, HNF1A, GNAT3, MEIKIN, ALDH8A1, CLCF1, GATA3, UBE2NL, GDF9, SULT6B1, MPL, ACOT12, MUC20, HBZ, LRRC61, GNG13, RIMBP3C, GPR83, PNPLA1, CCDC83, DIRAS2,
KNG1, KLRF1, SCGN, CHRNG, SLC5A1, MYBPHL, ZACN, SH3TC2, SCRT1, GZMM, PLVAP, P2RY2, TBX22, CD300LG, MAG, GOLGA6L4, FCGR2A, ENTHD1, CELF3, SSTR5, TUBB8, TUBB1, TMEM191B, MTMR11, PRL,
GLIPR1L2, ATP2B3, ARHGAP36, DSG3, UCP1, SPDYC, OR2B6, KCNT1, C1QTNF9, SPINK4, IL22RA2, NHLRC4, EBI3, MUC13, C20orf144, KLK12, SEC14L3, IL1B, GCSAM, OR52K1, SHISA8, PCDHGA7, MAB21L2, PLG, NPBWR1,
SPATA4, KRT86, ADAM2, SPATA31E1, MINAR2, FAM135B, GALNTL5, SLC17A3, OR9H1, OTP, SERPINB8, C1orf105, NKX6-2, SPMIP10, LYPD5, BCL2L15, DND1, ANKRD42-DT, SPATA46, CCDC187, KLK5, PRSS1, ADORA3, CD22, XKR3,
WDFY4, C9orf57, ADIRF, MT1A, TRPM8, IFNE, SDSL, ANGPTL4, TMEM213, KIF19, NLRP1, MAGEC3, LY6K, MNX1, AGR3, OR1B1, POTEJ, ANO3, NOG, SHOX2, IGFBP7, MYF6, BDKRB2, NPPA, TBC1D3L,
P2RX7, GPR50, CMKLR1, ATP5MF, ZSCAN16, ZNF473, TNNC1, SFRP4, PTPN18, ZPBP, PON3, VWCE, PPP6R1, DAAM1, DCLRE1A, H4C1, KCNAB1, CMTM1, UPK1B, SLC16A8, BAG4, ZNF460, CXADR, KIFC3, THADA,
CLN6, TMEM245, ZNF763, PHF19, SDF2L1, CACNB4, FASTKD2, STAU2, NDUFC2, NECTIN4, WFS1, C4orf36, MRAP, EXOSC6, MRPL27, POLQ, NDRG2, P4HTM, MRPL3, SULT1A1, CCNQ, NSMAF, CRACD, RAB5A, PIP4P1,
TSLIG3B, APRT, DAB1, GRK5, SEC24A, STPG1, TRIM58, LCORL, SS18, SNX12, GMFB, MPHOSPH6, SULF1, KDR, SF3B4, SSR2, PCDH7, LIAS, CNOT11, AP5M1, OCLN, TMEM243, CDC40

Decreased expression (121):
- GRK7 (G protein-coupled receptor kinase 7)
- OSBPL7 (oxysterol binding protein like 7)
- FBXO4 (F-box protein 4)
- NGFR (nerve growth factor receptor)
- TRPM6 (transient receptor potential cation channel subfamily M member 6)
- CEL (carboxyl ester lipase)
- C3 (complement C3)
- AOC3 (amine oxidase copper containing 3)
- ZNF536 (zinc finger protein 536)
- LEP (leptin)
- SPACA9 (sperm acrosome associated 9)
- OAS3 (2'-5'-oligoadenylate synthetase 3)
- ZNF221 (zinc finger protein 221)
- FBXO32 (F-box protein 32)
- HAPLN1 (hyaluronan and proteoglycan link protein 1)
- PID1 (phosphotyrosine interaction domain containing 1)
- UPB1 (beta-ureidopropionase 1)
- GDNF (glial cell derived neurotrophic factor)
- CRIP1 (cysteine rich protein 1)
- STAB1 (stabilin 1)
- PADI3 (peptidyl arginine deiminase 3)
- SLC24A5 (solute carrier family 24 member 5)
- FABP12 (fatty acid binding protein 12)
- NCCRP1 (NCCRP1, F-box associated domain containing)
- RLN1 (relaxin 1)
- AKAP14 (A-kinase anchoring protein 14)
- ANKRD53 (ankyrin repeat domain 53)
- LINC02798 (long independently transcribed non-coding RNA 2798)
- ADRA2A (adrenoceptor alpha 2A)
- RAB36 (RAB36, member RAS oncogene family)
- DAPL1 (death associated protein like 1)
- FAM107A (family with sequence similarity 107 member A)
- IGSF6 (immunoglobulin superfamily member 6)
- TLR3 (toll like receptor 3)
- CYP26A1 (cytochrome P450 family 26 subfamily A member 1)
- UFSP1 (UFM1 specific peptidase 1)
- CHI3L2 (chitinase 3 like 2)
- PRB2 (proline rich protein BstNI subfamily 2)
- CAMK2B (calcium/calmodulin dependent protein kinase II beta)
- CREG2 (cellular repressor of E1A stimulated genes 2)
- CLDN1 (claudin 1)
- CCDC181 (coiled-coil domain containing 181)
- CCDC88B (coiled-coil and HOOK domain protein 88B)
- H2AC16 (H2A clustered histone 16)
- GORAB (golgin, RAB6 interacting)
- RAB20 (RAB20, member RAS oncogene family)
- LAGE3 (L antigen family member 3)
- PRADC1 (protease associated domain containing 1)
- SNRPD3 (small nuclear ribonucleoprotein D3 polypeptide)
- NT5DC1 (5'-nucleotidase domain containing 1)
- KCNJ12 (potassium inwardly rectifying channel subfamily J member 12)
- MANSC1 (MANSC domain containing 1)
- MT1H (metallothionein 1H)
- TXNIP (thioredoxin interacting protein)
- PPP4R1 (protein phosphatase 4 regulatory subunit 1)
- TYK2 (tyrosine kinase 2)
- ANTKMT (adenine nucleotide translocase lysine methyltransferase)
- MNAT1 (MNAT1 component of CDK activating kinase)
- ABCC6 (ATP binding cassette subfamily C member 6)
- SMCO2 (single-pass membrane protein with coiled-coil domains 2)
- ZNRF2 (zinc and ring finger 2)
- RUVBL2 (RuvB like AAA ATPase 2)
- MTFMT (mitochondrial methionyl-tRNA formyltransferase)
- STOX2 (storkhead box 2)
- SLC67A1 (solute carrier family 67 member 1)
- DDX11 (DEAD/H-box helicase 11)
- CST6 (cystatin E/M)
- SLITRK4 (SLIT and NTRK like family member 4)
- BORCS6 (BLOC-1 related complex subunit 6)
- WAS (WASP actin nucleation promoting factor)
- CYP1B1 (cytochrome P450 family 1 subfamily B member 1)
- CATSPERB (catsper channel auxiliary subunit beta)
- HNRNPU (heterogeneous nuclear ribonucleoprotein U)
- MTM1 (myotubularin 1)
- AK3 (adenylate kinase 3)
- COG3 (component of oligomeric golgi complex 3)
- ITGB3BP (integrin subunit beta 3 binding protein)
- PURA (purine rich element binding protein A)
- C5orf15 (chromosome 5 open reading frame 15)
- TIPE1 (TNF alpha induced protein 8 like 1)
- PRCC (proline rich mitotic checkpoint control factor)
- DELE1 (DAP3 binding cell death enhancer 1)
- MT1F (metallothionein 1F)
- LMO2 (LIM domain only 2)
- ALDH5A1 (aldehyde dehydrogenase 5 family member A1)
- SNRPG (small nuclear ribonucleoprotein polypeptide G)
- CDKN1B (cyclin dependent kinase inhibitor 1B)
- NUDCD1 (NudC domain containing 1)
- AQP5 (aquaporin 5)
- SRBD1 (S1 RNA binding domain 1)
- MPHOSPH9 (M-phase phosphoprotein 9)
- MED15 (mediator complex subunit 15)
- MEPCE (methylphosphate capping enzyme)
- DNAAF10 (dynein axonemal assembly factor 10)
- EIF2D (eukaryotic translation initiation factor 2D)
- ICE2 (interactor of little elongation complex ELL subunit 2)
- SNRPN (small nuclear ribonucleoprotein polypeptide N)
- SASS6 (SAS-6 centriolar assembly protein)
- TLL1 (tolloid like 1)
- PCYT1B (phosphate cytidylyltransferase 1B, choline)
- KCTD20 (potassium channel tetramerization domain containing 20)
- GRID2IP (Grid2 interacting protein)
- PRRG2 (proline rich and Gla domain 2)
- H2BC18 (H2B clustered histone 18)
- TMCO6 (transmembrane and coiled-coil domains 6)
- TJP1 (tight junction protein 1)
- ARHGEF7 (Rho guanine nucleotide exchange factor 7)
- CLGN (calmegin)
- MMGT1 (membrane magnesium transporter 1)
- EIF1AX (eukaryotic translation initiation factor 1A X-linked)
- SIAE (sialic acid acetylesterase)
- CRIPTO3 (cripto, EGF-CFC family member 3)
- TXNDC16 (thioredoxin domain containing 16)
- SYDE1 (synapse defective Rho GTPase activating protein 1)
- ZNF439 (zinc finger protein 439)
- COASY (Coenzyme A synthase)
- RAB42 (RAB42, member RAS oncogene family)
- VMP1 (vacuole membrane protein 1)
- CEP55 (centrosomal protein 55)
- PDAP1 (PDGFA associated protein 1)
- PCDH1 (protocadherin 1)
